# midecamycin-1943

Organism: Homo sapiens
Source: Harmonizome dataset CMAP Signatures of Differentially Expressed Genes for Small Molecules
Set type: small molecule perturbation
Association: gene-small molecule associations by differential expression of gene following small molecule perturbation
Measurement: gene expression by microarray

Increased expression (99):
- ACLY (ATP citrate lyase)
- RAD50 (RAD50 double strand break repair protein)
- MFSD11 (major facilitator superfamily domain containing 11)
- LRIG2 (leucine rich repeats and immunoglobulin like domains 2)
- CYP27B1 (cytochrome P450 family 27 subfamily B member 1)
- PLA2G6 (phospholipase A2 group VI)
- INO80B (INO80 complex subunit B)
- DHX9 (DExH-box helicase 9)
- DENND3 (DENN domain containing 3)
- HK2 (hexokinase 2)
- GPR27 (G protein-coupled receptor 27)
- TNFRSF25 (TNF receptor superfamily member 25)
- COL6A1 (collagen type VI alpha 1 chain)
- CHN2 (chimerin 2)
- CD58 (CD58 molecule)
- ME3 (malic enzyme 3)
- ABCB6 (ATP binding cassette subfamily B member 6 (LAN blood group))
- SCD (stearoyl-CoA desaturase)
- KRT6A (keratin 6A)
- GFOD2 (Gfo/Idh/MocA-like oxidoreductase domain containing 2)
- ZNF286A (zinc finger protein 286A)
- COPS2 (COP9 signalosome subunit 2)
- GLP1R (glucagon like peptide 1 receptor)
- ALDOB (aldolase, fructose-bisphosphate B)
- CA7 (carbonic anhydrase 7)
- FSD1 (fibronectin type III and SPRY domain containing 1)
- RHPN1-AS1 (RHPN1 antisense RNA 1)
- TBC1D4 (TBC1 domain family member 4)
- TMEM97 (transmembrane protein 97)
- SOX13 (SRY-box transcription factor 13)
- MYCBP (MYC binding protein)
- MST1 (macrophage stimulating 1)
- MYO9B (myosin IXB)
- ADAM8 (ADAM metallopeptidase domain 8)
- PEX10 (peroxisomal biogenesis factor 10)
- EIF4B (eukaryotic translation initiation factor 4B)
- KPNB1 (karyopherin subunit beta 1)
- HEY1 (hes related family bHLH transcription factor with YRPW motif 1)
- CLIP2 (CAP-Gly domain containing linker protein 2)
- U2AF2 (U2 small nuclear RNA auxiliary factor 2)
- PARM1 (prostate androgen-regulated mucin-like protein 1)
- KLF11 (KLF transcription factor 11)
- PPP2R5B (protein phosphatase 2 regulatory subunit B'beta)
- IKZF1 (IKAROS family zinc finger 1)
- SIX2 (SIX homeobox 2)
- BMAL1 (basic helix-loop-helix ARNT like 1)
- MECP2 (methyl-CpG binding protein 2)
- RAB3GAP2 (RAB3 GTPase activating non-catalytic protein subunit 2)
- SEL1L (SEL1L adaptor subunit of SYVN1 ubiquitin ligase)
- OR1D2 (olfactory receptor family 1 subfamily D member 2)
- ABCG4 (ATP binding cassette subfamily G member 4)
- RGS4 (regulator of G protein signaling 4)
- FBXO31 (F-box protein 31)
- ATP8B2 (ATPase phospholipid transporting 8B2)
- CYBC1 (cytochrome b-245 chaperone 1)
- TGFBRAP1 (transforming growth factor beta receptor associated protein 1)
- LIMK1 (LIM domain kinase 1)
- TFG (trafficking from ER to golgi regulator)
- TSR1 (TSR1 ribosome maturation factor)
- IFIT2 (interferon induced protein with tetratricopeptide repeats 2)
- PLPPR2 (phospholipid phosphatase related 2)
- SYN2 (synapsin II)
- PIK3R2 (phosphoinositide-3-kinase regulatory subunit 2)
- LAMP1 (lysosome associated membrane protein 1)
- FOSL2 (FOS like 2, AP-1 transcription factor subunit)
- SBNO2 (strawberry notch homolog 2)
- SLC1A4 (solute carrier family 1 member 4)
- PLPP3 (phospholipid phosphatase 3)
- ETNK1 (ethanolamine kinase 1)
- HTR4 (5-hydroxytryptamine receptor 4)
- PPP1R13B (protein phosphatase 1 regulatory subunit 13B)
- SFTPB (surfactant protein B)
- ICAM1 (intercellular adhesion molecule 1)
- PEX12 (peroxisomal biogenesis factor 12)
- NKX3-1 (NK3 homeobox 1)
- BEX4 (brain expressed X-linked 4)
- KYNU (kynureninase)
- P2RY2 (purinergic receptor P2Y2)
- F3 (coagulation factor III, tissue factor)
- CACYBP (calcyclin binding protein)
- BMP7 (bone morphogenetic protein 7)
- LRP5 (LDL receptor related protein 5)
- EPB41L2 (erythrocyte membrane protein band 4.1 like 2)
- PLEKHO2 (pleckstrin homology domain containing O2)
- MINDY1 (MINDY lysine 48 deubiquitinase 1)
- SLC7A11 (solute carrier family 7 member 11)
- ZNF609 (zinc finger protein 609)
- HYAL2 (hyaluronidase 2)
- SOD3 (superoxide dismutase 3)
- BPHL (biphenyl hydrolase like)
- NOVA1 (NOVA alternative splicing regulator 1)
- TFPI (tissue factor pathway inhibitor)
- FHL3 (four and a half LIM domains 3)
- KCNJ14 (potassium inwardly rectifying channel subfamily J member 14)
- ZBED4 (zinc finger BED-type containing 4)
- KCNJ15 (potassium inwardly rectifying channel subfamily J member 15)
- NCKIPSD (NCK interacting protein with SH3 domain)
- ZNF3 (zinc finger protein 3)
- ALOX5AP (arachidonate 5-lipoxygenase activating protein)

Decreased expression (97):
DCTN5, DENND1B, AGL, NAP1L4, CMAS, PAK1IP1, TMEM62, HS1BP3, WWP2, CTNNAL1, TM9SF2, AHR, ITGAV, STBD1, ELP3, BAP1, MAP3K6, MAP6D1, LARP6, METTL8, CEP170B, JAM3, MX1, BIN3, NIPSNAP2,
TRAPPC6A, COX16, CAPNS1, DHRS3, S100A6, SHOC2, ADAT1, C1GALT1, ZNF91, FKBPL, CEP70, RRN3, LZTS3, DNAJC22, ANKRD40, METTL18, CEP85, ZNF430, LYRM2, GRM6, PSMC4, FAAP100, TBPL1, CHCHD7, ITPRID2,
SEZ6L2, ANXA2P3, DNAJC24, FAF1, TSPYL1, SCML1, BPGM, SPRY1, TCTN1, RELB, SAP30L, GRAMD4, DNAJC3, TINF2, HELLS, CENPM, KIN, S100PBP, SLC27A5, PCNA, MRPL12, PNRC1, CD151, BCL7C, TICAM1,
FGD6, TBC1D12, TMA16, ERMP1, CNIH4, RNF220, PLEKHA1, ECD, CLDND1, NAP1L2, RPL23AP32, MAPKBP1, NMNAT2, ZNF580, RBM41, KDM3A, RMI1, MEPCE, SLC29A3, RPS6KA4, MT1HL1, PBX3
